# CPC018 HT29 6H-cccp-10.0

Organism: Homo sapiens
Source: Enrichr library LINCS L1000 Chem Pert
Set type: genes differentially expressed after treatment with a drug or compound
Resource: https://clue.io/

Up-regulated or higher (104):
EPOR COL8A2 ADM DBH POLR3F TRIM13 ASRGL1 ENTREP3 SLC19A4P DYNC2LI1 PLSCR2 SNCA KIF5C ATP2B1 CCL25 FTSJ1 UNC93B1 FAM153A STX1A CRY2 CBLL1 DCAF10 SLC38A7 CAPN10 SORBS3
RNASEH2A PLXDC1 SRPK3 GYS1 CPA4 PAX4 RRP8 NOP14-AS1 SLC27A3 DRD2 UBE2C SRGN SLC29A1 ESR1 FBXL12 HSD17B11 SQLE AP2S1 ASMTL APEH RPL31 RBM15B ZNHIT3 ZSCAN12 FADS1
APOE GCLC SLC30A10 ANP32A SLC38A6 ADCY2 ADH5 EI24 PLXNA1 ZYX ZNF783 ZNHIT2 MAIP1 BCL2L14 GPD2 HEY1 SPPL2B C2CD5 C11ORF48 CEP76 PLCE1 CELF3 HNF4G ATP11A PAN2
CPD DNAH9 C5 JPT2 VWA7 PODXL EIF2B3 CD40 ERLIN1 BTBD2 ACTL8 ZNHIT6 CDHR1 GRIK1 SRC CD44 CRTC3 NALF1 MVB12B ASS1 DTL CDH3 EIF1AX UBQLN2 COQ8A
MNAT1 JUN ZNF79 GRID2

Down-regulated or lower (39):
- DTNB (dystrobrevin beta)
- FOXG1 (forkhead box G1)
- EED (embryonic ectoderm development)
- CCL8 (C-C motif chemokine ligand 8)
- EML3 (EMAP like 3)
- SERPINE1 (serpin family E member 1)
- LHCGR (luteinizing hormone/choriogonadotropin receptor)
- CCL22 (C-C motif chemokine ligand 22)
- PGRMC1 (progesterone receptor membrane component 1)
- ACTR5 (actin related protein 5)
- MELK (maternal embryonic leucine zipper kinase)
- ITGB4 (integrin subunit beta 4)
- ST3GAL6 (ST3 beta-galactoside alpha-2,3-sialyltransferase 6)
- POU4F2 (POU class 4 homeobox 2)
- GJB3 (gap junction protein beta 3)
- KIF18B (kinesin family member 18B)
- CTNNA1 (catenin alpha 1)
- AMH (anti-Mullerian hormone)
- AADAC (arylacetamide deacetylase)
- ITGB3 (integrin subunit beta 3)
- PMPCA (peptidase, mitochondrial processing subunit alpha)
- RARB (retinoic acid receptor beta)
- DICER1 (dicer 1, ribonuclease III)
- CDC42 (cell division cycle 42)
- PNLIPRP2 (pancreatic lipase related protein 2 (gene/pseudogene))
- AURKA (aurora kinase A)
- IDS (iduronate 2-sulfatase)
- ITGA2B (integrin subunit alpha 2b)
- SNTB2 (syntrophin beta 2)
- NCK2 (NCK adaptor protein 2)
- COPB2 (coat protein complex I subunit beta 2)
- RTN3 (reticulon 3)
- GPR161 (G protein-coupled receptor 161)
- YRDC (yrdC N6-threonylcarbamoyltransferase domain containing)
- ATP8B4 (ATPase phospholipid transporting 8B4 (putative))
- NR2F6 (nuclear receptor subfamily 2 group F member 6)
- RECK (reversion inducing cysteine rich protein with kazal motifs)
- ITM2B (integral membrane protein 2B)
- AGGF1 (angiogenic factor with G-patch and FHA domains 1)
